# hnf4a_16714383_e18dot5_liver_lof_mouse_gpl1261_gds1916

Organism: Mus musculus (genes given as human orthologs)
Source: Harmonizome dataset GEO Signatures of Differentially Expressed Genes for Transcription Factor Perturbations
Set type: transcription factor perturbation
Association: gene-transcription factor associations by differential expression of gene following perturbation of transcription factor
Measurement: gene expression by microarray

Increased expression (513):
MTTP, LRPPRC, ACAT1, CLDN1, HERPUD1, GALK1, GPD1, PXMP4, SLC10A1, CFI, BHMT, SCP2, DGAT2, GLDC, NDUFA12, CEACAM1, TTR, F13B, CFB, FMO1, KCNQ4, C19orf12, ITIH4, TMEM150A, SLCO1B3,
ANKRD23, LRRC3, KNG1, ACSM1, TTC36, PIPOX, ERBB3, PXMP2, DECR2, COX5B, BHMT2, F10, PSD2, ADH1A, ONECUT1, ABTB2, CHDH, GC, PEX19, APOA2, ALDH1L1, ECHDC3, BDH1, HSD3B1, SLC35D1,
NIPSNAP1, EPHX2, CPN2, SLC7A2, SERPING1, ACAD11, ADH5, LPIN1, GSTA4, DPYS, C2, PPARA, AGPAT3, LURAP1L, ASL, GLYCTK, RDH5, IYD, FENDRR, BCHE, SAR1B, CIDEB, SPPL2A, DMGDH, GJB1,
CCS, GYS2, PLA2G12B, PLPP3, SERPINC1, DAO, UGT1A1, LECT2, PZP, SRSF2, CFAP410, SALL1, SLC25A13, CDO1, TTLL3, UGT2A3, MSRA, PROZ, PANK1, BKGD, AGT, ACADS, HPX, FABP1, USP8,
HINT2, LIPC, PLPP6, PTPMT1, PECR, PHYHD1, TMEM205, TOMM70, TECR, AGMAT, PEMT, SERPINA1, CHCHD10, RAB4A, PC, OCLN, OTC, ETFDH, HPD, ROGDI, GSTA3, SLC6A13, STARD5, PPM1K, TTL,
SEPHS2, GSTT2, SERPINA3, APOA1, CDC14B, F2, GPLD1, ACOX2, TM7SF2, TSSK4, AHSG, HSD3B7, RNF217, LEAP2, EPB41L5, LUC7L, CRP, IGFBP2, STIL, CD9, BPHL, TNFRSF4, SEC24A, CIART, CGNL1,
DCBLD1, ACTRT2, LONP2, TTPA, AKAP1, AK4, ITK, ARHGAP27, SYNPO2, CEBPA, CORO1C, ADI1, MAGEE1, CAPN15, HGD, STYXL2, TEX9, MYCT1, IMMP2L, SNHG7, CFH, GFRA3, GPC4, WIPF1, OBSL1,
FXYD4, C3, JUNB, KYAT3, CCDC171, KCNA6, GTF2B, DERL2, HSD11B1, ANGPTL4, GRB7, VWCE, SULF2, ARAP3, PRKRA, DECR1, MPZ, KCNA1, LHFPL2, APOM, HP, SLC38A3, PPP1R36, TFR2, MAT1A,
CD302, ACOT12, ACADVL, GGACT, DTX1, NUDT12, GOT1, GCSH, ADTRP, ARSG, PON1, SERPINF1, MYO5B, LAMP2, TXNDC15, MTMR10, KCNC3, FAH, FBP1, SULT1A1, CTSL, FADD, PALM2AKAP2, PLPP2, TSPAN12,
LIPA, ALDH9A1, ARHGEF18, PARN, FUZ, F9, KYAT1, UGT2B28, PRDX5, RDH11, ARHGAP5, TFPI2, MGST1, FTCD, SLC39A14, AMDHD1, PCSK4, PHYH, HPS3, RRBP1, LDHB, AKR7A2, BECN1, IP6K2, HAO2,
VWA8, POLDIP2, KBTBD8, HJV, KLF15, PGRMC1, THNSL2, C8G, YLPM1, E2F5, SERPINA6, C1orf35, CYB5A, POLH, CYP11B2, MGAM, GPER1, GSN, CXADR, MACO1, HACL1, CMBL, MKRN2OS, SARDH, SLC27A5,
ACSL1, FBXO31, PROC, PLA1A, MST1, CHRAC1, LCAT, HOXD11, SLC27A2, MAST4, CYP2U1, AADAC, NDUFB8, QSOX1, MAP1LC3B, PAFAH2, MTARC2, FHAD1, SNX10, WASHC3, KCNE4, ZDHHC9, SLC25A47, FPGS, HMGA2,
GCKR, ACSM3, C4B, PFKFB1, RBPMS, MFSD11, LAT, VKORC1, ABHD3, SPP1, MPC1, PCYT2, ASB13, SMIM5, TVP23B, VTN, EVA1A, ITIH1, MOBP, APCS, BBOX1, ABCD2, MIGA2, AHCY, L3HYPDH,
EBP, VPS13C, NLRP6, GSTZ1, HDLBP, HBP1, FGB, TAFA1, ALDH3A2, TMPRSS6, GHR, FETUB, ABHD2, MPZL2, FBXO42, SPRYD4, ENPP2, AQP9, ABCA1, SUCLG2, SPR, PKP2, TGM2, APOH, HMGCS2,
HADHA, ALDH2, GALNS, RAB9A, HSD17B2, P2RX2, REPIN1, SLC25A42, LIN7B, ZEB2, FAAH, ADK, CNTN2, FAM53B, DHRS4, EPAS1, PDXK, ZNF235, CLINT1, SLC20A2, SMARCD2, ZFYVE16, CBX1, NHERF1, LRRC40,
SCO2, SLCO2A1, ARHGEF40, IDNK, SLC35A3, ENDOG, DDT, SERINC3, GOT2, HAL, KIAA0040, TNFRSF11B, ADCY9, APOC1, FXR2, PCED1A, C1QL2, MOCS2, RPUSD3, SDHA, LPGAT1, MACROD1, BIRC5, ABCD3, CNN3,
CYP4V2, SDHB, ALDH7A1, TMEM176B, PPP6R2, CSNK2A2, PCCA, RNF128, CLUH, PRODH2, BTG1, HSD17B4, REEP6, DENND5B, GINM1, SARM1, STAU2, HIBADH, HADHB, SEC61A1, BCL2A1, MAPRE2, AHR, ALDH8A1, MMP8,
NFE2L3, UBE2E3, ATF5, SAMM50, SLC23A1, ADHFE1, FGG, ACBD3, RIDA, CBR1, PHB1, IL17RB, F5, MTARC1, DEPDC7, PDXDC1, SCN8A, MYO1C, CERS2, ALDH6A1, CCDC137, CD320, UROC1, BDP1, GLB1L2,
ALG14, SLC66A2, QPRT, GGT1, GAMT, C1GALT1C1, METTL3, ABHD14B, MYO10, KRTAP5-3, NDUFS3, FUT7, MASP1, ABHD1, SRA1, MARVELD2, PLEC, RRP7A, CDH1, ETFA, ESRP2, CHADL, SEC16A, STK32C, GGH,
TICAM1, ARIH2, GRTP1, TMPRSS2, SIRT3, SLC15A4, PPP2R5B, MDH1, ATP8A2, RNF13, ANGPTL1, SH3GL2, YIF1A, YIPF7, RETREG1, STXBP6, CLN8, AKAP9, GCAT, SCARA5, ACSS1, ST3GAL1, DESI2, GPX3, NRDE2,
APOC4, ACOX1, CPLX1, AGXT, ELOVL2, HIBCH, R3HDM1, MMD2, UGP2, MOV10, PLIN4, CLPX, GRIK5

Decreased expression (433):
WBP1L, SAMSN1, LRRK1, SLC23A2, TYSND1, ATP8B1, TMED7, MESP2, ARHGAP39, TSTD3P, SATB1, SIAH2, BTBD19, COL23A1, C1R, NIT2, PTPRN, CPQ, SAA4, PDE10A, SLC25A33, MXD4, SPTSSB, FBXW2, RBBP8,
RNF2, PHLDA1, HOGA1, PAWR, CCNYL1, LINGO1, UBXN10, TREML2, NEGR1, AVPR1A, SSB, TSPAN2, PALMD, ECI2, UGT2B7, NDUFB9, HSPBP1, HYKK, FOXM1, KPTN, CTH, EGFR, ARHGEF28, LRMDA, INSIG2,
NSMCE1, C2orf72, UBA2, TMEM129, SLC2A8, IGFBP4, DRAM2, CRK, RAC2, FKBP5, FAM117B, AFM, SDCBP2, NINJ2, LENG9, TIMM21, CCDC91, ESRRG, AOPEP, SLC13A4, FITM2, UQCC6, PCCB, NAT10, PTN,
SHMT1, CLTC, GALE, PMEL, SYT13, CXCL14, SZRD1, NFKBIA, ECHDC2, TMEM33, KIF15, ASPA, NR4A3, PCOLCE, FAM167B, COL5A3, BCAR1, GSKIP, PPP2R2D, ENTPD5, TMBIM4, SLC22A7, SPART, ISLR, FBXO24,
PDLIM5, CEP70, CD86, LEPROTL1, KLK6, NRL, VAV2, DNAJA3, AGPS, ASF1A, RPP21, CXXC4, BAMBI, CTSH, DTNA, RHOBTB1, ANKRD46, GNG12, IGFBP1, GCNT2, SGCB, PLIN5, ABCA6, MAD1L1, SOCS2,
SSR1, PLCXD2, MAOB, TTC39C, SERPINA11, LRG1, JMJD4, POGK, FAS, HSD3B2, GRB14, POR, KLKB1, EXOG, SDHD, CYP4F3, ALDH3B1, PCNX1, NEDD4L, NT5E, TAGLN2, CES1, SLC67A1, SLAIN2, WNT8A,
KCTD1, MYCBP2, BCKDHB, TMEM176A, SERINC2, OSTF1, MAL2, CFHR2, EIF2AK1, GSTM1, SULT1D1P, RNF141, FEM1C, SOCS1, RAB7A, SOX5, TAX1BP1, NECTIN2, CPT1B, SUCLG1, CLDN15, ACTL6A, SLC7A8, F11, FMO5,
SLC25A11, CYP26B1, PDGFC, CELSR3, HSPA9, TMED4, MAFB, RTP3, DLK1, TOR3A, MRPL39, SDHC, ATP7B, CREB3L3, OSBPL1A, MTSS1, COPS5, CSAD, PTTG1IP, PRXL2C, SLC2A2, METTL15, TRAF7, COQ9, DLEU2,
ENOPH1, MPV17, MRPL43, GRPEL2, PTMS, IGF2BP3, PLIN3, MIIP, RAB27B, RBPJL, KDM2A, CROT, RFLNB, CEP295, ARHGAP31, ACADL, TLCD2, RGN, TF, SPP2, LSR, TMEM64, ZFP36L2, GABARAPL1, SLC17A2,
GULOP, ERCC2, APOE, STAM, VSIG2, TCEAL1, LRP2BP, TUBB6, DNAJC22, AIFM1, UBA7, GOT1L1, DAW1, CLEC7A, TM9SF4, ALKBH1, DSC2, TXN2, ADAMTSL1, GCM1, ACAA1, CCDC93, ADA, COMT, RMDN2,
SLC25A29, AQP11, CAPN10, ARMC2, PIAS3, HADH, BCKDHA, GLB1, KLF16, MKKS, TSKU, DNASE2, MAGED1, PDZK1IP1, CAT, FNDC5, AP3B1, NEK11, MMUT, IGFLR1, PRXL2A, RNF151, MPP1, CSN1S2AP, TXNRD2,
A2M, SFRP2, FABP5, LAMA1, MEGF6, LGALSL, CTR9, MEG8, TIMCC, ACOT4, MMD, ICA1L, CDC50A, DACT3, SP5, RBKS, KHDC3L, SEMA5B, ANKRD28, CDK5, SMC4, FUOM, SH3BGR, UMOD, PDLIM1,
DDAH1, ACACB, CDKN1A, HELZ, NANOS1, MAFK, SLC26A1, PITPNM3, ZDHHC14, MAP4K1, TMEM70, NIPAL1, CDIP1, NAXE, OPTN, FDX1, TMEM268, SBK1, AGPAT2, KDM5C, TEX2, EIF1AX, DAB1, OAF, HSD17B12,
ITIH3, RTN4, APOC2, TNFRSF21, POLG, ZWINT, PEX14, HSD17B10, SYT1, ZCCHC10, RGS16, TMEM38B, SLC16A7, ACP7, ZNF775, SYNPO2L, CHEK1, FGD5, RHPN2, GPR132, SLC25A15, MID2, ENTPD8, UNC119, OS9,
CHST2, ZNF112, SOX10, ECHS1, PUS1, SFXN2, NGEF, SPECC1L, PLG, COX8A, CLDN12, RAB14, GSTO1, CEBPG, ZBTB16, PIK3C2A, TANGO2, ATP5MC1, HOOK2, RORA, ZYG11B, MCRIP2, HAO1, CTSO, PARP6,
KDELR3, GORAB, EVC, ZNF14, PIGX, CMTM8, SEC16B, AANAT, BABAM1, SLC39A5, TSPAN31, TRPC2, UGT2B17, SGCE, PPA1, AASS, HLA-A, ANGPTL6, SLC47A1, SPATS1, CCDC88C, UOX, BEX1, QDPR, PSEN2,
DRC11, AVIL, LBP, ACVR2B, ACAA2, RASSF8, MIA2, HAAO, STON1, COL18A1, HSD17B7, RBP1, PYGL, TAOK1, EPS8L1, COQ8A, ELK4, MRPL48, PRR5L, IL1RAP, DBI, BAIAP2, GLS2, FGF1, SPG7,
PARM1, SEC23A, HDHD3, TMEM135, AMY2B, ZNRF4, BSND, FN1

Study: GDS1916
Link: http://www.ncbi.nlm.nih.gov/geo/query/acc.cgi?acc=GDS1916
